# LJP005 A375 24H-CP466722-10

Organism: Homo sapiens
Source: Enrichr library LINCS L1000 Chem Pert
Set type: genes differentially expressed after treatment with a drug or compound
Resource: https://clue.io/

Up-regulated or higher (92):
- CD24 (CD24 molecule)
- SLC7A11 (solute carrier family 7 member 11)
- CEBPB (CCAAT enhancer binding protein beta)
- CHAC1 (ChaC glutathione specific gamma-glutamylcyclotransferase 1)
- S100A9 (S100 calcium binding protein A9)
- MUC5B (mucin 5B, oligomeric mucus/gel-forming)
- DSP (desmoplakin)
- MARS1 (methionyl-tRNA synthetase 1)
- FLG (filaggrin)
- TUFT1 (tuftelin 1)
- S100A2 (S100 calcium binding protein A2)
- HSPA13 (heat shock protein family A (Hsp70) member 13)
- SPINK5 (serine peptidase inhibitor Kazal type 5)
- ASNS (asparagine synthetase (glutamine-hydrolyzing))
- IARS1 (isoleucyl-tRNA synthetase 1)
- NUPR1 (nuclear protein 1, transcriptional regulator)
- S100A7 (S100 calcium binding protein A7)
- ARHGEF2 (Rho/Rac guanine nucleotide exchange factor 2)
- CA2 (carbonic anhydrase 2)
- PI3 (peptidase inhibitor 3)
- UFM1 (ubiquitin fold modifier 1)
- CARS1 (cysteinyl-tRNA synthetase 1)
- KLF5 (KLF transcription factor 5)
- GCNT3 (glucosaminyl (N-acetyl) transferase 3, mucin type)
- KRT14 (keratin 14)
- PDZK1IP1 (PDZK1 interacting protein 1)
- SPRR1A (small proline rich protein 1A)
- GRB10 (growth factor receptor bound protein 10)
- SLC38A1 (solute carrier family 38 member 1)
- SLC3A2 (solute carrier family 3 member 2)
- PYCR1 (pyrroline-5-carboxylate reductase 1)
- WARS1 (tryptophanyl-tRNA synthetase 1)
- ARL4A (ARF like GTPase 4A)
- YARS1 (tyrosyl-tRNA synthetase 1)
- CDH1 (cadherin 1)
- AKR1B10 (aldo-keto reductase family 1 member B10)
- TRIB3 (tribbles pseudokinase 3)
- EMX2 (empty spiracles homeobox 2)
- GADD45A (growth arrest and DNA damage inducible alpha)
- KRT6A (keratin 6A)
- TST (thiosulfate sulfurtransferase)
- TCFL5 (transcription factor like 5)
- AARS1 (alanyl-tRNA synthetase 1)
- GSE1 (Gse1 coiled-coil protein)
- TNNT1 (troponin T1, slow skeletal type)
- EIF1AY (eukaryotic translation initiation factor 1A Y-linked)
- PMAIP1 (phorbol-12-myristate-13-acetate-induced protein 1)
- KRT16 (keratin 16)
- KRT6B (keratin 6B)
- PDGFA (platelet derived growth factor subunit A)
- HERPUD1 (homocysteine inducible ER protein with ubiquitin like domain 1)
- KRT17 (keratin 17)
- SNHG32 (small nucleolar RNA host gene 32)
- IFRD1 (interferon related developmental regulator 1)
- GARS1 (glycyl-tRNA synthetase 1)
- PSAT1 (phosphoserine aminotransferase 1)
- ASS1 (argininosuccinate synthase 1)
- CCPG1 (cell cycle progression 1)
- HPGD (15-hydroxyprostaglandin dehydrogenase)
- TMEM45A (transmembrane protein 45A)
- KRT5 (keratin 5)
- CCNB1IP1 (cyclin B1 interacting protein 1)
- EPRS1 (glutamyl-prolyl-tRNA synthetase 1)
- CSTA (cystatin A)
- SFN (stratifin)
- SERPINB2 (serpin family B member 2)
- SARS1 (seryl-tRNA synthetase 1)
- SERPINB3 (serpin family B member 3)
- PRG2 (proteoglycan 2, pro eosinophil major basic protein)
- CEBPG (CCAAT enhancer binding protein gamma)
- NIBAN1 (niban apoptosis regulator 1)
- SERPINB13 (serpin family B member 13)
- PCK2 (phosphoenolpyruvate carboxykinase 2, mitochondrial)
- SHMT2 (serine hydroxymethyltransferase 2)
- SPRR1B (small proline rich protein 1B)
- SERPINB4 (serpin family B member 4)
- S100A14 (S100 calcium binding protein A14)
- ATF4 (activating transcription factor 4)
- SLC1A4 (solute carrier family 1 member 4)
- CALML3 (calmodulin like 3)
- SPRR2B (small proline rich protein 2B)
- JCHAIN (joining chain of multimeric IgA and IgM)
- DDIT3 (DNA damage inducible transcript 3)
- HBEGF (heparin binding EGF like growth factor)
- PROM1 (prominin 1)
- CDH3 (cadherin 3)
- XBP1 (X-box binding protein 1)
- GFPT1 (glutamine--fructose-6-phosphate transaminase 1)
- MTHFD2 (methylenetetrahydrofolate dehydrogenase (NADP+ dependent) 2, methenyltetrahydrofolate cyclohydrolase)
- CDK5RAP3 (CDK5 regulatory subunit associated protein 3)
- SLC6A14 (solute carrier family 6 member 14)
- ABHD4 (abhydrolase domain containing 4, N-acyl phospholipase B)

Down-regulated or lower (60):
- CEMIP2 (cell migration inducing hyaluronidase 2)
- MAP7 (microtubule associated protein 7)
- NAT1 (N-acetyltransferase 1)
- SASH1 (SAM and SH3 domain containing 1)
- LRRC17 (leucine rich repeat containing 17)
- SRPX (sushi repeat containing protein X-linked)
- GOLM1 (golgi membrane protein 1)
- ALDH1A3 (aldehyde dehydrogenase 1 family member A3)
- MAGEA3 (MAGE family member A3)
- ID3 (inhibitor of DNA binding 3)
- TMEM158 (transmembrane protein 158)
- ARHGDIB (Rho GDP dissociation inhibitor beta)
- TIAM1 (TIAM Rac1 associated GEF 1)
- EPB41L3 (erythrocyte membrane protein band 4.1 like 3)
- NR2F2 (nuclear receptor subfamily 2 group F member 2)
- RIN2 (Ras and Rab interactor 2)
- NR2F1 (nuclear receptor subfamily 2 group F member 1)
- ANXA2 (annexin A2)
- AKAP12 (A-kinase anchoring protein 12)
- SPARC (secreted protein acidic and cysteine rich)
- MAGEA6 (MAGE family member A6)
- MAP4K4 (mitogen-activated protein kinase kinase kinase kinase 4)
- SUB1 (SUB1 regulator of transcription)
- PLA2G2A (phospholipase A2 group IIA)
- CTSC (cathepsin C)
- LUM (lumican)
- CCN1 (cellular communication network factor 1)
- ENPP2 (ectonucleotide pyrophosphatase/phosphodiesterase 2)
- LAPTM5 (lysosomal protein transmembrane 5)
- PFKFB3 (6-phosphofructo-2-kinase/fructose-2,6-biphosphatase 3)
- MAGEA5P (MAGE family member A5, pseudogene)
- CLU (clusterin)
- DST (dystonin)
- LAMB1 (laminin subunit beta 1)
- CFI (complement factor I)
- NID1 (nidogen 1)
- TGFBR2 (transforming growth factor beta receptor 2)
- MAGEA12 (MAGE family member A12)
- PLIN2 (perilipin 2)
- ACAT2 (acetyl-CoA acetyltransferase 2)
- SORL1 (sortilin related receptor 1)
- CCN2 (cellular communication network factor 2)
- SERPINA3 (serpin family A member 3)
- SPOCK1 (SPARC (osteonectin), cwcv and kazal like domains proteoglycan 1)
- TJP2 (tight junction protein 2)
- FXYD5 (FXYD domain containing ion transport regulator 5)
- PLOD2 (procollagen-lysine,2-oxoglutarate 5-dioxygenase 2)
- IL6ST (interleukin 6 cytokine family signal transducer)
- ST3GAL5 (ST3 beta-galactoside alpha-2,3-sialyltransferase 5)
- ALDOC (aldolase, fructose-bisphosphate C)
- MMP2 (matrix metallopeptidase 2)
- NOTCH2 (notch receptor 2)
- GLIPR1 (GLI pathogenesis related 1)
- HEG1 (heart development protein with EGF like domains 1)
- IGF1 (insulin like growth factor 1)
- DAB2 (DAB adaptor protein 2)
- TM4SF1 (transmembrane 4 L six family member 1)
- HGF (hepatocyte growth factor)
- MGP (matrix Gla protein)
- ADIRF (adipogenesis regulatory factor)
